CPC012 MCF7 24H-BRD-K14704318-10.0
Homo sapiens, Enrichr library LINCS L1000 Chem Pert

Set type: genes differentially expressed after treatment with a drug or compound
Resource: https://clue.io/

Up-regulated or higher (267):
BBX, BEST2, FAM168B, DZIP1, BBIP1, COPS8, HFE, CHERP, ENSA, DYRK2, PROM1, ABCC3, GRM1, CLASP2, COPS7B, DMTN, ZWINT, RMC1, TIMP2, ADAM23, FSHB, DDX52, GOLGA1, APOE, DAPK1,
ARL4C, FBL, ATP6V0A1, BHMT2, ZNF91, CTNNA1, CLPX, PNP, MELK, DPM2, DNAJC15, H2AX, DGCR8, CMPK1, LST1, DPH5, P4HA2, ADAM17, COLGALT2, CFH, AKR1C2, DR1, CALU, CBX1, MRPL12,
DCUN1D4, IDH2, ABCA5, DPT, VWA7, ARHGDIA, EPS8L1, ADCYAP1, MEIS3P1, TEDC2, UTP14A, CA12, RAB3GAP2, ELP4, GUCY1B1, FAS, GNA11, APBB2, CHRD, ZNF287, H2BC5, NAXD, MFF, FBXO24, DLGAP1,
COL1A1, CCT6A, CLU, CRISP1, GSTM1, TMEM156, MIA2, NEU2, CDO1, CDKN2A, CCHCR1, PPP1R3D, KRAS, GSC2, ALAS1, LIMCH1, CCR2, KRIT1, PPIG, MCOLN1, GALR2, ARHGEF18, ANGPTL2, ECEL1, PTGES,
DDX56, GHR, BFSP2, KAT2B, SPP1, FAM174C, NCR3, CCDC144A, KCNF1, CCNA1, CEP68, EN2, DST, CA5BP1, AKT1, FBXL14, ABCG4, ZXDB, C10orf95, LAMA3, GP9, ALDH7A1, FYN, EDEM3, ADAM22,
FZR1, APBA1, KDM4C, HBS1L, CD300A, EFNB1, ZSCAN2, THRA, CAPN1, ITGB4, IGF2R, ZSWIM1, NOTCH1, PRPF18, DSG2, ZNF586, NPM1, GRK6, ZSCAN5A, ADD3, KLHL20, FRS2, C1QB, NFIB, CHIT1,
MPIG6B, APIP, GK, AURKA, CPNE6, DHRS12, RASA1, CYP2A7, ALDH1B1, CD27, ASS1, BAP1, ZSCAN18, TAF1A, AKR1C3, PLS1, GADD45A, ETV2, TLR5, ZC3H7B, HIGD1B, ATP6V0A2, B3GALT4, SNX6, DTL,
C2CD2L, ABCC6, PGM1, MYNN, DTX2, SMC1A, BDH2, CACNA1F, FAM53C, CRYGB, HMGXB4, ACO2, PBX1, NPAS2, RIPOR1, HAB1, PMEPA1, NOP14-AS1, ZWILCH, PTPRF, EID1, FSHR, SLC17A7, DKK3, VCAM1,
ANKRA2, GNAI2, CLDN18, CCND2, PPP6R1, LMX1B, CLP1, CCNA2, PTK2B, ACAT2, ABCF3, NOX4, EI24, ERBB3, TAF7L, MPC2, CNOT8, ACADL, CDK10, CPNE3, ALDH3A2, ZNF816, CNPPD1, ZXDC, GNAI3,
ATP6AP2, APOOL, BCL7C, CEP57, ABCB6, KCNK10, EPHA3, CEP85, CXCR6, GTF2E2, OGFRL1, DCTD, DPY19L2P2, KRT5, TCP10L3, WWC2, NBR1, MAP2K2, CACNA1D, BIN3, PACSIN3, MTMR7, PID1, CDKN2D, VAMP2,
GUCY1B2, CRH, CTSS, GTF2H3, CAMK2B, ARHGAP28, MAP3K4, INPP5D, ADAMTS7, CHD5, RC3H2, CD44, BMAL1, CD3E, KDM6A, KAT8, PLXND1

Down-regulated or lower (190):
AARS1 AARSD1 AASDHPPT ABHD17A ACO2 ACTR2 ACTR5 ADAMTS8 ADCY1 ADD3 ADGRB1 ADGRE3 ADRA1A ADSL AFF1 AGK AKAP13 ALDOC AMD1 AMPD2 APAF1 APOBEC3G ARAP2 ARHGAP25 ARHGEF12
ARID4B ARL2BP ARL6IP4 ASB8 ASMT ATP2A3 ATP2C1 ATP5MG ATP6V0E1 ATP6V1D ATP9A ATXN3 B3GALT1 B9D1 BABAM2 BAHD1 BAZ2A BCR BLCAP BLK BMP5 CACNG2 CALML3 CALY CAPNS1
CAPRIN1 CAPZB CASP10 CBX3 CCDC93 CCNT2 CD244 CD3G CD4 CDC14A CES3 CHD3 CLCA1 CLIC3 CLINT1 CLTB CMKLR1 CNOT7 COA1 COBLL1 COL5A1 COPB2 CROCC CRYBB1 CRYZ
CTRL CTSE CYP1A1 CYP4A11 DAXX DBP DDX43 DEGS1 DENND1C DFFB DGCR6L DIMT1 DIPK2B DMAC2L DPP6 DSCC1 DSP EBP EFCAB14 ELK4 EPS8L3 ERC2 FAM13A FBLN2 FBXO11
FBXO42 FERMT2 FRMPD1 FRYL FRZB FUBP1 GABRR2 GCNT1 GGCX GLOD4 GNA11 GNPAT GPR161 GUCY1A2 HADH HEATR1 HILPDA HINT1 HLA-DMA HLA-DRA HMG20B HR44 HUWE1 IL12A JMJD6
JPT2 KCND3 KLF15 KLK8 KNG1 KRT8P12 LINC01565 LYRM1 MACF1 MNAT1 MOG MSH6 MYL9 MYO1F NCK2 NPAS2 NPRL3 NQO2 NR3C1 NRIP3 NUS1P3 P2RY13 PCM1 PHGDH PLK1
PLSCR4 POLD4 POLR1HASP POP4 RAC2 RECK RFX5 SHB SLC25A46 SLF2 SMNDC1 STAT5B SUPV3L1 SYT1 SYT11 TAF6 TCERG1 TMCO1 TOP2A TOX4 TRAPPC6A TSPAN3 UBE3C USP14 ZC2HC1C
ZNF783 ZNF839 ZNF84 ZNF93 ZNHIT1 ZNHIT2 ZNRF4 ZP2 ZPBP ZRSR2 ZSCAN12 ZSCAN16 ZYX ZZEF1 ZZZ3
